Organism: Homo sapiens
Source: Enrichr library LINCS L1000 Chem Pert
Set type: genes differentially expressed after treatment with a drug or compound
Resource: https://clue.io/

Up-regulated or higher (44):
ABCA5, ABCA6, ALOX5AP, ARHGAP28, ARL4A, ASPN, ATP2B2, ATP2B3, BEX4, BMP7, CCDC177, CCHCR1, CDK10, CEP83, CFLAR, CLEC7A, CNOT4, CREB3L1, CYLD, DDB2, DDIT4, DGCR6L, ECEL1, EIF5A, ELAVL2,
ENC1, FASTKD2, HADHA, HLA-DRA, HS2ST1, IGFBP1, IL21R, IQGAP1, JPT2, NPEPL1, NR1H2, PCK2, PIK3CA, PSMB10, RPP38, STXBP1, TMEM230, TMEM267, UBE2L6

Down-regulated or lower (52):
- ABCC8 (ATP binding cassette subfamily C member 8)
- AGRN (agrin)
- ALG12 (ALG12 alpha-1,6-mannosyltransferase)
- APOOL (apolipoprotein O like)
- ASRGL1 (asparaginase and isoaspartyl peptidase 1)
- BCL2L10 (BCL2 like 10)
- CDHR1 (cadherin related family member 1)
- CEP85 (centrosomal protein 85)
- CIAPIN1 (cytokine induced apoptosis inhibitor 1)
- COA1 (cytochrome c oxidase assembly factor 1)
- CRCT1 (cysteine rich C-terminal 1)
- DENND2D (DENN domain containing 2D)
- DPF2 (double PHD fingers 2)
- ECPAS (Ecm29 proteasome adaptor and scaffold)
- EPS8 (EGFR pathway substrate 8, signaling adaptor)
- ERLIN1 (ER lipid raft associated 1)
- FLNA (filamin A)
- FLT1 (fms related receptor tyrosine kinase 1)
- GABRG2 (gamma-aminobutyric acid type A receptor subunit gamma2)
- GNB1 (G protein subunit beta 1)
- GPAA1 (glycosylphosphatidylinositol anchor attachment 1)
- GPR31 (G protein-coupled receptor 31)
- GRN (granulin precursor)
- KCNJ5 (potassium inwardly rectifying channel subfamily J member 5)
- KCNS1 (potassium voltage-gated channel modifier subfamily S member 1)
- KIAA0319L (KIAA0319 like)
- KLHL9 (kelch like family member 9)
- LAGE3 (L antigen family member 3)
- LDB3 (LIM domain binding 3)
- LGR4 (leucine rich repeat containing G protein-coupled receptor 4)
- MMP2 (matrix metallopeptidase 2)
- MTCL1 (microtubule crosslinking factor 1)
- MYL9 (myosin light chain 9)
- NPHS1 (NPHS1 adhesion molecule, nephrin)
- NPHS2 (NPHS2 stomatin family member, podocin)
- NPM1 (nucleophosmin 1)
- NPRL3 (NPR3 like, GATOR1 complex subunit)
- ODAD2 (outer dynein arm docking complex subunit 2)
- PDE4A (phosphodiesterase 4A)
- PMP22 (peripheral myelin protein 22)
- PPIB (peptidylprolyl isomerase B)
- PRKCI (protein kinase C iota)
- PRKX (protein kinase cAMP-dependent X-linked catalytic subunit)
- PRR16 (proline rich 16)
- PTMA (prothymosin alpha)
- SLC30A10 (solute carrier family 30 member 10)
- SLC38A6 (solute carrier family 38 member 6)
- SNHG20 (small nucleolar RNA host gene 20)
- SYNRG (synergin gamma)
- TESK1 (testis associated actin remodelling kinase 1)
- TIMM17B (translocase of inner mitochondrial membrane 17B)
- WDR83OS (WD repeat domain 83 opposite strand)

Gene set: CPC016 SKB 24H-BRD-K94841585-10.0
